CPC008 PC3 24H-BRD-K02216544-10.0
Homo sapiens, Enrichr library LINCS L1000 Chem Pert

Set type: genes differentially expressed after treatment with a drug or compound
Resource: https://clue.io/

Up-regulated or higher (96):
HEBP1 GRN COX7C CLDN7 FN1 CYB5R2 NFATC3 KLK3 IDUA DCAF11 CHRM5 CAV1 EHD2 DNAI2 BBX AOX1 ANXA11 WSB2 CAPN9 PKLR EMC7 RSU1 DIPK2B LIMCH1 CFH
ADH5 HOXA11 LSM14A CASP1 CLDN8 SHC1 CTBP2 GAPDH BCAN PPARG ASXL2 ADCYAP1 HSPG2 GAS2 PTK2B IFT122 KAT6A PNP GHR CHRNA9 HLF DNASE1L1 VPS26C ATOX1 GPR65
DPT IDS SMNDC1 CRCP COL2A1 HLTF XYLB COX16 RAD50 AKT1 HTR5A APOE DRAM1 CREB1 IFT81 TAF1A ITGA2B CFAP410 CORO1A CRADD CRAT STIMATE CEP76 NOS3 AHNAK
CDKN2D NOSIP GSDME LDB3 UBQLN2 SDHB F11R FAIM NALF2 BIK C1orf56 FNDC11 AIMP2 NRXN2 CACNG4 DPF2 ATXN10 CACNG5 WNT7A ANKRA2 ARHGAP28

Down-regulated or lower (77):
- ABCB6 (ATP binding cassette subfamily B member 6 (LAN blood group))
- ACTA1 (actin alpha 1, skeletal muscle)
- ALPK1 (alpha kinase 1)
- AMD1 (adenosylmethionine decarboxylase 1)
- ANK1 (ankyrin 1)
- ANK2 (ankyrin 2)
- ARHGAP25 (Rho GTPase activating protein 25)
- ARNT (aryl hydrocarbon receptor nuclear translocator)
- ATP6V1G1 (ATPase H+ transporting V1 subunit G1)
- BAZ1B (bromodomain adjacent to zinc finger domain 1B)
- BRD3 (bromodomain containing 3)
- CALCRL (calcitonin receptor like receptor)
- CALM3 (calmodulin 3)
- CAMP (cathelicidin antimicrobial peptide)
- CANT1 (calcium activated nucleotidase 1)
- CAPZB (capping actin protein of muscle Z-line subunit beta)
- CASP2 (caspase 2)
- CBS (cystathionine beta-synthase)
- CD7 (CD7 molecule)
- CDKN1A (cyclin dependent kinase inhibitor 1A)
- CHRNA2 (cholinergic receptor nicotinic alpha 2 subunit)
- CLIC4 (CLIC family member 4)
- COASY (Coenzyme A synthase)
- CTAG2 (cancer/testis antigen 2)
- DBH (dopamine beta-hydroxylase)
- DDAH1 (dimethylarginine dimethylaminohydrolase 1)
- DEDD (death effector domain containing)
- DIDO1 (death inducer-obliterator 1)
- EFNA4 (ephrin A4)
- ELF4 (E74 like ETS transcription factor 4)
- ERC2-IT1 (ERC2 intronic transcript 1)
- FASTKD2 (FASTK mitochondrial RNA regulator 2)
- FCMR (Fc mu receptor)
- FGF2 (fibroblast growth factor 2)
- FGF9 (fibroblast growth factor 9)
- FMO1 (flavin containing dimethylaniline monoxygenase 1)
- FN1 (fibronectin 1)
- FNDC3A (fibronectin type III domain containing 3A)
- FOXG1 (forkhead box G1)
- FPR1 (formyl peptide receptor 1)
- GABPB1-IT1 (GABPB1 intronic transcript)
- GAS2L1 (growth arrest specific 2 like 1)
- GATA3 (GATA binding protein 3)
- GUF1 (GTP binding elongation factor GUF1)
- HAO1 (hydroxyacid oxidase 1)
- HNRNPL (heterogeneous nuclear ribonucleoprotein L)
- HPRT1 (hypoxanthine phosphoribosyltransferase 1)
- IHH (Indian hedgehog signaling molecule)
- IMPDH1 (inosine monophosphate dehydrogenase 1)
- INTS3 (integrator complex subunit 3)
- JMJD6 (jumonji domain containing 6, arginine demethylase and lysine hydroxylase)
- KCNK15 (potassium two pore domain channel subfamily K member 15)
- KIAA0753 (KIAA0753)
- LPGAT1 (lysophosphatidylglycerol acyltransferase 1)
- MAGOHB (mago homolog B, exon junction complex subunit)
- MAMLD1 (mastermind like domain containing 1)
- MTCL1 (microtubule crosslinking factor 1)
- MYDGF (myeloid derived growth factor)
- NFKB2 (nuclear factor kappa B subunit 2)
- NPRL2 (NPR2 like, GATOR1 complex subunit)
- NR0B1 (nuclear receptor subfamily 0 group B member 1)
- NR0B2 (nuclear receptor subfamily 0 group B member 2)
- NRAS (NRAS proto-oncogene, GTPase)
- NRIP1 (nuclear receptor interacting protein 1)
- PAFAH1B3 (platelet activating factor acetylhydrolase 1b catalytic subunit 3)
- PYGL (glycogen phosphorylase L)
- RETREG2 (reticulophagy regulator family member 2)
- RPS6KA1 (ribosomal protein S6 kinase A1)
- STIP1 (stress induced phosphoprotein 1)
- TMEM267 (transmembrane protein 267)
- TNFRSF21 (TNF receptor superfamily member 21)
- TRIB1 (tribbles pseudokinase 1)
- UBE3C (ubiquitin protein ligase E3C)
- ZMIZ1 (zinc finger MIZ-type containing 1)
- ZMYM2 (zinc finger MYM-type containing 2)
- ZNHIT2 (zinc finger HIT-type containing 2)
- ZNHIT6 (zinc finger HIT-type containing 6)
